Anethole trithione_C32
Homo sapiens, Harmonizome dataset Tahoe Therapeutics Tahoe 100M Perturbation Atlas

Anethole trithione perturbation in C32 cell line (Tahoe Therapeutics)

Set type: drug perturbation
Association: gene-drug perturbation associations by differential expression of gene following drug perturbation
Measurement: gene expression by RNA-seq

Increased expression (100):
FMN1 MYH9 HSP90AB1 MT2A ASPH ACTN1 HIVEP3 PABPC1 PHC2 PITPNC1 APLP2 SPTBN1 SFTPA2 SETBP1 ZYX PPFIA4 VCL WWTR1 PACSIN2 PPFIBP1 MSN APP PLEC CLIC4 HIVEP2
AKAP12 KHDRBS3 TLE4 ACTN4 CTNND1 SEPTIN9 CEMIP2 MACF1 ABTB2 TPR PRRC2C LOC112694756 BRD2 GBE1 ZSWIM6 RPL3 NUCKS1 PDIA4 GAPDH CALU NPM1 PDLIM5 VEGFA CTNNA1 COPA
SRPK2 LMNA HSP90B1 PI15 FLNB IFRD1 ITPR2 NUMA1 PLOD2 HNRNPA2B1 ACTG1 DDX41 EGR1 PPP1R15A SRRM2 WNK1 GLS2 TMF1 RPS2 CUL3 NAP1L1 CSNK1A1 DST CAMSAP2 CALD1
AFDN MRTFA MYO1E IL6ST DDX5 DCBLD2 VMP1 YWHAG MCL1 ATP2B4 ARPC1B NAV1 UBC SET RNASE12 CYTH3 WDR1 TMEM178B ACTR3 FERMT2 EFCAB13 SOX13 WASL PAX3 HSP90AA1

Decreased expression (100):
- IMMP2L (inner mitochondrial membrane peptidase subunit 2)
- NLGN1 (neuroligin 1)
- CD109 (CD109 molecule)
- IGFBP3 (insulin like growth factor binding protein 3)
- HSPA5 (heat shock protein family A (Hsp70) member 5)
- TNFRSF19 (TNF receptor superfamily member 19)
- ERO1A (endoplasmic reticulum oxidoreductase 1 alpha)
- SCD (stearoyl-CoA desaturase)
- IGFBP5 (insulin like growth factor binding protein 5)
- PDE10A (phosphodiesterase 10A)
- MAGI2 (membrane associated guanylate kinase, WW and PDZ domain containing 2)
- FN1 (fibronectin 1)
- NAV3 (neuron navigator 3)
- MACROD2 (mono-ADP ribosylhydrolase 2)
- RBMS3 (RNA binding motif single stranded interacting protein 3)
- PTTG1IP (PTTG1 interacting protein)
- TMEM123 (transmembrane protein 123)
- DCT (dopachrome tautomerase)
- RUNX1 (RUNX family transcription factor 1)
- SLC25A36 (solute carrier family 25 member 36)
- NPAS2 (neuronal PAS domain protein 2)
- HMCN1 (hemicentin 1)
- SCFD2 (sec1 family domain containing 2)
- VDAC1 (voltage dependent anion channel 1)
- CLMN (calmin)
- PGK1 (phosphoglycerate kinase 1)
- CNOT2 (CCR4-NOT transcription complex subunit 2)
- OXR1 (oxidation resistance 1)
- MRPS6 (mitochondrial ribosomal protein S6)
- CDK14 (cyclin dependent kinase 14)
- FRMD4A (FERM domain containing 4A)
- CHSY1 (chondroitin sulfate synthase 1)
- NAV2 (neuron navigator 2)
- HIF1A (hypoxia inducible factor 1 subunit alpha)
- GDF15 (growth differentiation factor 15)
- PTPRD (protein tyrosine phosphatase receptor type D)
- DDX17 (DEAD-box helicase 17)
- EHBP1 (EH domain binding protein 1)
- SOX5 (SRY-box transcription factor 5)
- WDR45B (WD repeat domain 45B)
- RPL35A (ribosomal protein L35a)
- FHIT (fragile histidine triad diadenosine triphosphatase)
- REV3L (REV3 like, DNA directed polymerase zeta catalytic subunit)
- SSH1 (slingshot protein phosphatase 1)
- GNAS (GNAS complex locus)
- PLIN2 (perilipin 2)
- PDPK1 (3-phosphoinositide dependent protein kinase 1)
- NAMPT (nicotinamide phosphoribosyltransferase)
- HILPDA (hypoxia inducible lipid droplet associated)
- CPEB2 (cytoplasmic polyadenylation element binding protein 2)
- ZNF292 (zinc finger protein 292)
- A2M (alpha-2-macroglobulin)
- NPR2 (natriuretic peptide receptor 2)
- OSMR (oncostatin M receptor)
- RNF24 (ring finger protein 24)
- HSPG2 (heparan sulfate proteoglycan 2)
- PLCB1 (phospholipase C beta 1)
- CTTNBP2 (cortactin binding protein 2)
- RFX7 (regulatory factor X7)
- LSAMP (limbic system associated membrane protein)
- SLC5A3 (solute carrier family 5 member 3)
- PDK3 (pyruvate dehydrogenase kinase 3)
- GHR (growth hormone receptor)
- GULP1 (GULP PTB domain containing engulfment adaptor 1)
- WSB1 (WD repeat and SOCS box containing 1)
- FYN (FYN proto-oncogene, Src family tyrosine kinase)
- FTH1 (ferritin heavy chain 1)
- IER3 (immediate early response 3)
- TANC2 (tetratricopeptide repeat, ankyrin repeat and coiled-coil containing 2)
- PAN3 (poly(A) specific ribonuclease subunit PAN3)
- PJA2 (praja ring finger ubiquitin ligase 2)
- PDIA3 (protein disulfide isomerase family A member 3)
- FCRLA (Fc receptor like A)
- PYGB (glycogen phosphorylase B)
- USP3 (ubiquitin specific peptidase 3)
- TAX1BP1 (Tax1 binding protein 1)
- SYPL1 (synaptophysin like 1)
- PLA2G4A (phospholipase A2 group IVA)
- MAML3 (mastermind like transcriptional coactivator 3)
- TRIM2 (tripartite motif containing 2)
- S100A6 (S100 calcium binding protein A6)
- ABCA1 (ATP binding cassette subfamily A member 1)
- IL1RAPL1 (interleukin 1 receptor accessory protein like 1)
- ZMYND8 (zinc finger MYND-type containing 8)
- C1orf21 (chromosome 1 open reading frame 21)
- RBPJ (recombination signal binding protein for immunoglobulin kappa J region)
- LNPK (lunapark, ER junction formation factor)
- NBAS (NBAS subunit of NRZ tethering complex)
- NPEPPS (aminopeptidase puromycin sensitive)
- ANXA5 (annexin A5)
- MOXD1 (monooxygenase DBH like 1)
- SEMA5A (semaphorin 5A)
- EYA1 (EYA transcriptional coactivator and phosphatase 1)
- AP3S1 (adaptor related protein complex 3 subunit sigma 1)
- ZNF638 (zinc finger protein 638)
- PPP2R2B (protein phosphatase 2 regulatory subunit Bbeta)
- FIP1L1 (factor interacting with PAPOLA and CPSF1)
- SNTB1 (syntrophin beta 1)
- ADAM19 (ADAM metallopeptidase domain 19)
- IL1RAP (interleukin 1 receptor accessory protein)
